Set: Azithromycin (hydrate)_SK-MEL-2
Species: Homo sapiens
Database: Harmonizome dataset Tahoe Therapeutics Tahoe 100M Perturbation Atlas
Description: Azithromycin (hydrate) perturbation in SK-MEL-2 cell line (Tahoe Therapeutics)
Set type: drug perturbation
Association: gene-drug perturbation associations by differential expression of gene following drug perturbation
Measurement: gene expression by RNA-seq

Increased expression (100):
AKAP12, NLGN1, HSP90AA1, HSP90AB1, IGFBP3, SERPINA3, NRG3, ENO1, HNRNPU, CTNNA1, B2M, KTN1, AGAP1, ANGPTL4, RPS6, DST, LSAMP, MSN, STAT1, SIPA1L1, RPS12, PITPNC1, PRRC2C, ASPH, PTMA,
PDE4D, IFI16, BBX, EIF2AK2, MDGA2, IFIT3, SERPINE2, TANC2, IFI6, CFAP20DC, GOLGB1, SETD5, BMPR2, RPL37A, IFI44L, RRBP1, WWTR1, ARHGAP5, PPFIBP1, APOD, TM4SF1, ZKSCAN1, LRRFIP1, GBE1, HSPD1,
SCAF11, CDC42BPA, TPT1, NFE2L1, PHF21A, GRID2, ALCAM, VEGFA, BACE2, SQSTM1, CSNK1A1, KMT2E, WARS1, RAD51B, CALM2, NUCKS1, SET, MAGI2, CNIH3, PRKRIP1, ARID4B, LEF1, RPLP2, MMP12, STAT3,
RPS3, RPS2, ATXN1, MARCKS, ZC3HAV1, EHBP1, TAF15, ASH1L, NAP1L1, ERC2, RPS8, LAMB1, VMP1, TPM3, YWHAG, HILPDA, IFIH1, CUX1, ANXA5, LIMS1, PFKFB4, FMNL2, ZBTB38, POLR2F, MEF2A

Decreased expression (100):
- FN1 (fibronectin 1)
- FMN1 (formin 1)
- IMMP2L (inner mitochondrial membrane peptidase subunit 2)
- HSPA5 (heat shock protein family A (Hsp70) member 5)
- NEDD4L (NEDD4 like E3 ubiquitin protein ligase)
- FLNA (filamin A)
- LOC112694756 (uncharaterized LOC112694756)
- CXCL8 (C-X-C motif chemokine ligand 8)
- GAPDH (glyceraldehyde-3-phosphate dehydrogenase)
- PABPC1 (poly(A) binding protein cytoplasmic 1)
- EEF2 (eukaryotic translation elongation factor 2)
- SREBF2 (sterol regulatory element binding transcription factor 2)
- IL1RAPL1 (interleukin 1 receptor accessory protein like 1)
- TXNRD1 (thioredoxin reductase 1)
- ICAM1 (intercellular adhesion molecule 1)
- ANKRD28 (ankyrin repeat domain 28)
- ACTG1 (actin gamma 1)
- ABL2 (ABL proto-oncogene 2, non-receptor tyrosine kinase)
- RASAL2 (RAS protein activator like 2)
- ERBIN (erbb2 interacting protein)
- TBL1XR1 (TBL1X/Y related 1)
- FRMD5 (FERM domain containing 5)
- TSC22D2 (TSC22 domain family member 2)
- ANKRD1 (ankyrin repeat domain 1)
- CCND1 (cyclin D1)
- POTEF (POTE ankyrin domain family member F)
- PMEL (premelanosome protein)
- FER (FER tyrosine kinase)
- ZFAND3 (zinc finger AN1-type containing 3)
- TRIO (trio Rho guanine nucleotide exchange factor)
- CLINT1 (clathrin interactor 1)
- CLIP4 (CAP-Gly domain containing linker protein family member 4)
- CA8 (carbonic anhydrase 8 (inactive))
- ANXA2 (annexin A2)
- TENM1 (teneurin transmembrane protein 1)
- GLS2 (glutaminase 2)
- TFRC (transferrin receptor)
- BCAS3 (BCAS3 microtubule associated cell migration factor)
- COG5 (component of oligomeric golgi complex 5)
- EXT1 (exostosin glycosyltransferase 1)
- KAZN (kazrin, periplakin interacting protein)
- TOR1AIP2 (torsin 1A interacting protein 2)
- SMYD3 (SET and MYND domain containing 3)
- TUBB (tubulin beta class I)
- CSDE1 (cold shock domain containing E1)
- TP63 (tumor protein p63)
- RBM25 (RNA binding motif protein 25)
- COMMD10 (COMM domain containing 10)
- UBR4 (ubiquitin protein ligase E3 component n-recognin 4)
- CD44 (CD44 molecule (IN blood group))
- TKT (transketolase)
- TCF20 (transcription factor 20)
- IFRD1 (interferon related developmental regulator 1)
- HNRNPA2B1 (heterogeneous nuclear ribonucleoprotein A2/B1)
- RAB7A (RAB7A, member RAS oncogene family)
- RLIM (ring finger protein, LIM domain interacting)
- FSTL5 (follistatin like 5)
- DCBLD2 (discoidin, CUB and LCCL domain containing 2)
- FILIP1 (filamin A interacting protein 1)
- EIF4G2 (eukaryotic translation initiation factor 4 gamma 2)
- DYNC1H1 (dynein cytoplasmic 1 heavy chain 1)
- PUM2 (pumilio RNA binding family member 2)
- EPG5 (ectopic P-granules 5 autophagy tethering factor)
- HSP90B1 (heat shock protein 90 beta family member 1)
- EPS8 (EGFR pathway substrate 8, signaling adaptor)
- PRRC2B (proline rich coiled-coil 2B)
- LARP4B (La ribonucleoprotein 4B)
- TAF1D (TATA-box binding protein associated factor, RNA polymerase I subunit D)
- PSME4 (proteasome activator subunit 4)
- SND1 (staphylococcal nuclease and tudor domain containing 1)
- TPTEP2-CSNK1E (TPTEP2-CSNK1E readthrough)
- ACTN4 (actinin alpha 4)
- ACTN1 (actinin alpha 1)
- SLC16A1 (solute carrier family 16 member 1)
- EIF1 (eukaryotic translation initiation factor 1)
- SCD (stearoyl-CoA desaturase)
- BIRC6 (baculoviral IAP repeat containing 6)
- GPHN (gephyrin)
- DHX15 (DEAH-box helicase 15)
- PIK3C2A (phosphatidylinositol-4-phosphate 3-kinase catalytic subunit type 2 alpha)
- RTN4 (reticulon 4)
- SPARC (secreted protein acidic and cysteine rich)
- UBC (ubiquitin C)
- OXSR1 (oxidative stress responsive kinase 1)
- PCLO (piccolo presynaptic cytomatrix protein)
- SPAG9 (sperm associated antigen 9)
- FBXL2 (F-box and leucine rich repeat protein 2)
- PCNX4 (pecanex 4)
- COPA (coat protein complex I subunit alpha)
- NPR2 (natriuretic peptide receptor 2)
- ARL15 (ARF like GTPase 15)
- ATP13A3 (ATPase 13A3)
- NF1 (neurofibromin 1)
- CRIM1 (cysteine rich transmembrane BMP regulator 1)
- RAPGEF6 (Rap guanine nucleotide exchange factor 6)
- HUWE1 (HECT, UBA and WWE domain containing E3 ubiquitin protein ligase 1)
- SLC30A7 (solute carrier family 30 member 7)
- SLC38A2 (solute carrier family 38 member 2)
- FNIP1 (folliculin interacting protein 1)
- MAPK8 (mitogen-activated protein kinase 8)
